Gene list: CRCGN017_MCF10A.TP53.M_24H:L16
Species: Homo sapiens
Database: Harmonizome dataset Carcinogenome Chemical Perturbation Carcinogenicity Signatures
Description: ethyl methanesulfonate 101.3 um perturbation at 24 h in MCF10A.TP53.M (Carcinogenome)
Set type: small molecule perturbation
Association: gene-small molecule perturbation associations by differential expression of gene following small molecule perturbation
Measurement: gene expression by L1000 assay

Increased expression (16):
E2F2 SCRN1 SNAP25 GNAI1 STK10 EDEM1 RBP4 USP6NL SQOR PSMD10 STMN2 CTDNEP1 SATB1 OLFM1 NKX2-2 NSG2

Decreased expression (7):
- PUF60 (poly(U) binding splicing factor 60)
- C2CD5 (C2 calcium dependent domain containing 5)
- FASTKD5 (FASTK mitochondrial RNA regulator 5)
- PPP2R5E (protein phosphatase 2 regulatory subunit B'epsilon)
- GRWD1 (glutamate rich WD repeat containing 1)
- PRR16 (proline rich 16)
- GPAA1 (glycosylphosphatidylinositol anchor attachment 1)
